Organism: Mus musculus
Source: Enrichr library Disease Perturbations from GEO
Set type: genes differentially expressed in disease samples or models against controls
Resource: http://www.ncbi.nlm.nih.gov/geo/

Up-regulated or higher (350):
1110008E08Rik, 1700019A02Rik, 1700027F06Rik, 1700028N14Rik, 2310014F06Rik, 2310022B05Rik, 2310030G06Rik, 2610317O13Rik, 2810047C21Rik1, 2810410P21Rik, 4633402D09Rik, 4921509J17Rik, 4930412F09Rik, 4930478P22Rik, 4930480E11Rik, 4932416J16Rik, 4933406B17Rik, 4933429O19Rik, 5330411J11Rik, 5430414B19Rik, Grp, 5730403I07Rik, 5730419F03Rik, 5930403N24Rik, 6330525I24Rik,
6330565B04Rik, 8030474K03Rik, 9030425L15Rik, 9230110F11Rik, 9230111E07Rik, 9430027B09Rik, 9430091N11Rik, 9530019H20Rik, 9530056K15Rik, AA763521, Aard, Abhd14b, Adamts1, AI661384, Aif1, Akna, Akr1c14, Anxa5, Aox1, Apol11b, Arhgdia, Arhgdib, Atp8b1, AU045094, AW112010,
B2m, B430319G15Rik, B930095G15Rik, Best1, Blnk, Bnipl, C030046M01Rik, C1qa, C1qb, C1qc, C1ql1, C1rb, C1s1, C230035I16Rik, C3, C4b, C86544, Cacna1s, Calhm6, Casp1, Cav1, Ccl12, Ccl19, Ccl2, Ccn1,
Cd24a, Cd68, Cdc42bpb, Cdkn2b, Cebpa, Cebpd, Cfap221, Cfh, Cfi, Ch25h, Chi3l1, Clec2d, Clec4a2, Clic3, Clu, Cox8b, Cp, Cpm, Cps1, Crh, Crym, Csf1r, Ctsh, Ctss, Cxcl1,
Cxcl13, Cxcl16, Cxcl2, Cxcr4, Cyb5r2, Cylc1, Cyp2b13, Cyp2c23, Cyp2d40, D13Ertd476e, D430041D05Rik, D630013N20Rik, D730035F11Rik, D7Ertd128e, D7Ertd783e, D8Ertd572e, Dcaf4, Dcxr, Defa-rs2, Cr2, Defb9, Dennd1a, Dhrs13, Dlx2, Dntt,
Drd4, Dydc2, Dysf, E330020D12Rik, E430016F16Rik, Edn2, Efhd1, Egr2, Eppk1, Erdr1x, Ereg, F13a1, Fap, Fasn, Fbxl16, Fbxo2, Fcer1g, Fcgr3, Fcgr4, Fos, Foxn4, Fstl3, Fxyd1, Fxyd6, Gabra5,
Gal, Galm, Gbp10, Gbp2, Gbp6, Gfap, Gjb2, Gjb6, Glod5, Glycam1, Gm10791, Gm13526, Gm15408, Gm19935, Gm2087, Gm3150, Gm5083, Gm6556, Gm6619, Gna14, Gnai2, Gnb3, Gp1bb, Gpr15lg, Gpsm3,
Gpx3, Grem1, Grm3, Gsdmc4, Gsta1, Gsta2, Gstm6, H19, H2-Q7, H2-Q8, Hkdc1, Hoxa3, Hoxc9, Htr3a, Hvcn1, Icam1, Id1, Ifi202b, Ifi35, Ifit1bl1, Ifitm1, Ifitm2, Ifitm3, Ift88os, Il21,
Il4, Impdh1, Irf1, Irgm1, Irgm2, Irx5, Itgb8, Itpripl2, Lcn2, Lgals3bp, Lilrb4a, Limd1, LOC100040377, LOC102640479, Lrp10, Ltbp2, Ly86, Lyz1, Lyz2, Maob, Mfap4, Mgat5b, Mgp, Mir100hg, Miso1,
Mlf1, Mmel1, Mmp12, Mocos, Mpeg1, Mrc1, Mrln, Mt2, Mthfsd, Mucl1, Mus81, Myb, Myo1a, Nmi, Myog, Nanog, Neurog2, Nkx2-2, Nlrc5, Nppc, Npvf, Nupr1, Oasl2, Olfm4, Osmr,
Padi2, Pcdha10, Pcdhb21, Pcdhb22, Pcdhb8, Pdlim4, Plscr2, Pltp, Rbp7, Pon1, Prp2, Prr5l, Pth1r, Ptpn20, Ptprc, Ptprn, Pxmp2, Qrfpr, Ramp3, Rbp1, Rcn3, Rdh5, Rerg, Rgr, Rhoc,
Rnase4, Rnf125, Zfp36, Rnpep, Rpl7-ps8, Rras, Rsad2, S100a13, S100a16, S100a4, S100a6, S100a7l2, S100a9, Samd9l, Scara3, Scn11a, Septin4, Serpina3n, Serpinb9, Serpinb9h, Serpine1, Serping1, Slc15a1, Slc25a13, Slc25a23,
Slc25a31, Slc35c1, Slc46a1, Slc47a1, Slc7a12, Sox30, Sp7, Sp8, Spint2, Ssc4d, Sspo, Steap4, Stra6, Svep1, Svopl, Syde1, Tcim, Tecrl, Tex48, Tgfbi, Thbs1, Thbs4, Tmc4, Tmem176a, Tmem176b,
Tmprss11f, Tnnt2, Lcp1, Tph2, Trf, Ttc38, Tubb4a, Twist1, Tyrobp, Utp14b, Vat1, Vcam1, Vim, Vmn1r51, Vwf, Wdr31, Wdr86, Wfdc17, Wfdc21, Zfand4, Zfp268, Zfp536, Zfp600, Zfp628, Zscan4a

Down-regulated or lower (250):
Fgf18, Plcl1, C79206, AA409368, D1Ertd75e, Pdlim2, Gm6812, Nktr, Ndp, Adgrf4, B230369F24Rik, Sema3a, 4930442P19Rik, Ift70a2, Trim72, B930025B16Rik, C86942, 1110003F02Rik, Pdzph1, D19Ertd200e, AI616248, D1Ertd83e, BC030307, B230114A03Rik, AI506816,
Vil1, D130043K22Rik, H3c15, H2bc6, Cxcr2, Ankrd2, Vip, 4933438K21Rik, Hdc, Tbr1, Isoc2b, Dio2, Anxa11os, Pgap2, A730089K16Rik, 6820402I19Rik, Mpc1, AA407175, 2900035I09Rik, 4933431K23Rik, G530011O06Rik, D6Ertd160e, 2900019E01Rik, 1600023N17Rik, 4833412K13Rik,
2610028H24Rik, Mttp, Fhl5, A930006A01Rik, H2ac23, Dnah7a, 9330159M07Rik, 4932442E05Rik, D8Ertd620e, Noxred1, D16Ertd6e, Mid1, A830091E24, A730056A06Rik, Pom121l12, 9430041J12Rik, Hspa2, GM19827, BB212172, Gm11149, D1Ertd646e, 2310057B04Rik, A830080L01Rik, Tyw2, Leap2,
C76798, D14Ertd574e, 1700007E05Rik, Gm3916, Ammecr1, 9330169B04Rik, GM16707, Slc75a1, 2610203C22Rik, C80425, Gm11772, 9030625G05Rik, Dct, Psma5-ps, Ms4a6c, A230071A22Rik, Plec, 6230400D17Rik, Csrp3, Fndc9, Gm17227, Ptchd3, Gm3948, D8Ertd54e, 4930434J08Rik,
Stab2, C76434, Gpnmb, A230055J12RIK, Ddx27, 4933412E12Rik, Drc8, Mtr, 4921509O07Rik, Cdcp3, Cd200r4, Angptl6, Obox3, AU015619, Cyp4f41-ps, 1110020A21Rik, Mllt3, Spmip4, Cfap90, Acot6, Htr1b, 9330102E08Rik, Ccn2, 5730416O20RIK, Arr3,
Serpinb1b, Tmem245, Myoz2, Nfe2, 2810004I08Rik, H4c11, Ahrr, Haus8, AI844869, D330022H12Rik, Tfrc, Calcb, Myrf, Ect2, A230091C14Rik, A930004D18Rik, Gm19966, C130015C19, Gm13483, Ctsk, D15Wsu126e, D930017J03Rik, Ppbp, Lipt1, AI132709,
Gm10010, 4833412E19Rik, Slc17a1, BC026600, C76628, Myo3b, C77691, AU022245, Zdhhc23, Col11a2, Arg1, 6430710M23Rik, 4930404K06Rik, Fbxw14, Sfrp2, 4930579K19Rik, Tdrp, Adig, Zfp60, LOC552882, D4Ertd179e, Gm10501, 9330112F22Rik, 1700040D17Rik, 4833417J20Rik,
4930535I16Rik, Naalad2, 5830434F19Rik, 2010315B03Rik, 4933424G05Rik, AF067063, Pla2g4c, Depp1, Pdk4, H2bc23, AI844685, D830036C21Rik, Trav17, Hoxc10, D7Ertd59e, Rab30, A630057N01Rik, Hcls1, AU018466, Scn4b, 1700116B05Rik, Prph2, D230038C21, Adhfe1, 5730411F24Rik,
D9Ertd306e, Akap5, 5430411C19Rik, Map3k6, Cbln4, Ddn, Clec4f, 1810008B01Rik, Bnc1, Cryba1, B430105A11Rik, Ube4bos1, Exoc3l2, Gm20274, 5930422O12Rik, Ang3, D2Ertd295e, Tm6sf2, 9030625N01Rik, Tex18, Gm17249, Stk17b, LOC100503244, B130021B11Rik, Gm11681,
Iqck, D930050J11, Tmprss13, Nxph2, Pinlyp, 3830408D07Rik, 4933438A12Rik, Niban3, Sertad4b, C130051F05Rik, 4933406P04Rik, H3c4, Gm19521, Pdzk1, Neb, Gm16794, 4930563E18Rik, Col4a3, Eif4e3, AU019157, Dleu7, Mtfr2, Htr1a, H3c14, Cdh1

Gene list: glaucoma associated with systemic syndromes DOID-1686 mouse GSE26299 sample 489
Study: GSE26299
